Organism: Homo sapiens
Source: DSigDB
Evidence: expression signature from Connectivity Map microarrays

Up in HL60 cells (5):
- RAD23B (RAD23 nucleotide excision repair protein B)
- RCC1 (regulator of chromosome condensation 1)
- HMGCS1 (3-hydroxy-3-methylglutaryl-CoA synthase 1)
- COG5 (component of oligomeric golgi complex 5)
- HIRA (histone cell cycle regulator)

Up in MCF7 cells (34):
- DNAJB9 (DnaJ heat shock protein family (Hsp40) member B9)
- DDIT3 (DNA damage inducible transcript 3)
- ISG20 (interferon stimulated exonuclease gene 20)
- APOBEC3B (apolipoprotein B mRNA editing enzyme catalytic subunit 3B)
- MBNL2 (muscleblind like splicing regulator 2)
- TRIM2 (tripartite motif containing 2)
- ARFGAP3 (ARF GTPase activating protein 3)
- SLC7A11 (solute carrier family 7 member 11)
- HMOX1 (heme oxygenase 1)
- PHLDA1 (pleckstrin homology like domain family A member 1)
- TNFAIP3 (TNF alpha induced protein 3)
- DDIT4 (DNA damage inducible transcript 4)
- LPIN1 (lipin 1)
- ATF3 (activating transcription factor 3)
- ZNF165 (zinc finger protein 165)
- KLHL24 (kelch like family member 24)
- WIPI1 (WD repeat domain, phosphoinositide interacting 1)
- HMGCS1 (3-hydroxy-3-methylglutaryl-CoA synthase 1)
- GDF15 (growth differentiation factor 15)
- F2RL1 (F2R like trypsin receptor 1)
- CGA (glycoprotein hormones, alpha polypeptide)
- DNAJC12 (DnaJ heat shock protein family (Hsp40) member C12)
- INSIG1 (insulin induced gene 1)
- SAT1 (spermidine/spermine N1-acetyltransferase 1)
- ATXN1 (ataxin 1)
- VEGFA (vascular endothelial growth factor A)
- DUSP4 (dual specificity phosphatase 4)
- PMAIP1 (phorbol-12-myristate-13-acetate-induced protein 1)
- SQSTM1 (sequestosome 1)
- MAFF (MAF bZIP transcription factor F)
- GADD45A (growth arrest and DNA damage inducible alpha)
- BHLHE40 (basic helix-loop-helix family member e40)
- HERPUD1 (homocysteine inducible ER protein with ubiquitin like domain 1)
- EGR1 (early growth response 1)

Down in PC3 cells (3):
THBS1, RAB2A, E2F8

Up in PC3 cells (50):
ADAMTS1, AMIGO2, ATF3, C8orf44-SGK3, CBLB, CCNG2, CD55, CDK2AP2, CDKN1A, CHAC1, CTH, CXCL2, CXCL3, CXCL8, DDIT3, DDIT4, DNAJB9, DNAJC3, DUSP1, DUSP5, GDF15, HERPUD1, HMOX1, HSPA5, IDI1,
IL1RN, IL33R, IL6, INSIG1, JUND, KLHL24, LDLR, MMP1, NDRG1, NUPR1, PDIA4, PPP1R15A, RGS4, RIT1, SAT1, SDF2L1, SEL1L, SGK3, SLC7A11, SQSTM1, TM4SF1, TMEM50B, TRIB3, WIPI1, ZNF165

Compound: perphenazine
